Organism: Homo sapiens
Source: Harmonizome dataset Tahoe Therapeutics Tahoe 100M Perturbation Atlas
Set type: drug perturbation
Association: gene-drug perturbation associations by differential expression of gene following drug perturbation
Measurement: gene expression by RNA-seq

Increased expression (100):
MT2A DCBLD2 GAPDH FBN1 FNDC3B KCNMA1 PODXL SPARC FLNA FTH1 COL8A1 AUTS2 C1D EEF1G COL1A2 FBXL7 GPC6 CD44 POTEF MYADM LOX STC1 SBF2 LOXL2 NAV2
PRELID2 NHS LDHA PHLDA1 EEF2 DPYSL3 ATP13A3 NUFIP2 SOD2 SCD NAV1 LENG8 L1CAM HUWE1 BNIP3L ACTG1 ZBTB20 ANKRD10 CTSB PKM SP3 SDK1 LPP GLS2 SERPINE2
FRMD5 PSD3 SFTPA2 DCAF6 VPS13C HIVEP2 MTSS1 NFE2L1 RPL9 PGK1 MNT KIFAP3 TFPI RASA2 ARRDC3 SLC22A23 RPL23 SPTBN1 LUC7L3 SSBP2 KIF16B MICAL2 CCNL1 PCGF5 ARB2A
CLTC SVIL TRPC1 TENT4A ANXA4 SLC35F5 VPS13B SRRM2 NBAS GANAB NFIX ARHGAP21 PML ANK2 PRPF8 HNRNPA2B1 NCOR2 KIAA1217 FBXL5 FLNB APP DMTF1 CAPRIN1 HIVEP3 NFAT5

Decreased expression (100):
VIM, AKAP12, IGFBP3, TMSB10, HSPA5, S100A10, HSP90B1, LMNA, TPM4, FN1, ADAMTS6, ABI3BP, CANX, MAP1B, NDRG1, AHNAK, DIRAS3, TRIO, CSTB, SLC38A1, PTMA, ABCA1, IFIT3, IFIT2, HSP90AB1,
ZFP36L1, LRRFIP1, KCNQ5, ABL2, FTL, S100A6, CDH13, DLG1, DCLK2, SAMD9, COL5A1, CALM2, PRSS23, RRBP1, MEIS2, SH3KBP1, P4HA1, CALR, CDC42EP3, CAVIN1, SH3BP5, ZMYND8, CACNA2D3, GADD45A, ANXA2,
SPDL1, RABGEF1, HS3ST3A1, RNF168, SLC39A11, CALM1, SORBS2, HSPA9, ZC3HAV1, IL7R, TAX1BP1, GARS1, LRRC17, ATP1B1, DDIT4, JUN, YWHAB, ARL6IP1, ANKRD11, ASPH, IFI16, RPS6KA2, NUCKS1, HLA-B, MACF1,
MARCKS, KPNB1, PRKAG2, RIGI, EZR, RTN4, GOLGB1, ULK1, S100A11, RSAD2, TMSB4X, AFF4, OASL, AHNAK2, FLT1, SUCNR1, GFPT1, CUX1, KRT81, ARPC2, CCND1, MX2, SYTL3, ACBD3, RAI1

Set: Glycyrrhizic acid_A-172
Glycyrrhizic acid perturbation in A-172 cell line (Tahoe Therapeutics)
